CPC013 HEPG2 6H-prestw-550-10.0
Homo sapiens, Enrichr library LINCS L1000 Chem Pert

Set type: genes differentially expressed after treatment with a drug or compound
Resource: https://clue.io/

Up-regulated or higher (54):
PTK2B, CCNA2, ALDH6A1, EDA, AMIGO2, SYNGR3, AJAP1, DSP, AKAP13, HEBP2, CCNF, ECEL1, ELK4, BRCA1, TWF2, ADAMTS8, CLN3, ANK2, DNAJA3, ATP6V1E1, IFT46, ZDHHC6, CCR3, MEST, BTN3A3,
CENPN, HSPH1, AICDA, IGLV6-57, INHBE, ADCY2, ADH5, CORIN, CDK10, GAPDH, CAPZA2, HDC, CACTIN, CREM, CCND2, MTERF3, BMP2K, PIP4K2C, GRTP1, ANGPT2, RNH1, ICMT, VIPAS39, ETHE1, CASKIN2,
ERAP1, TM9SF3, CD81, LINC00472

Down-regulated or lower (71):
- COPS8 (COP9 signalosome subunit 8)
- DCP1A (decapping mRNA 1A)
- CETN3 (centrin 3)
- NPAS2 (neuronal PAS domain protein 2)
- CPOX (coproporphyrinogen oxidase)
- ID4 (inhibitor of DNA binding 4)
- POLG2 (DNA polymerase gamma 2, accessory subunit)
- EFCAB11 (EF-hand calcium binding domain 11)
- CEP43 (centrosomal protein 43)
- IL1R1 (interleukin 1 receptor type 1)
- IFRD2 (interferon related developmental regulator 2)
- CAPN9 (calpain 9)
- DPF2 (double PHD fingers 2)
- CARMIL1 (capping protein regulator and myosin 1 linker 1)
- NR4A3 (nuclear receptor subfamily 4 group A member 3)
- IFT122 (intraflagellar transport 122)
- DNAH6 (dynein axonemal heavy chain 6)
- HMBS (hydroxymethylbilane synthase)
- COPS7B (COP9 signalosome subunit 7B)
- CCDC33 (coiled-coil domain containing 33)
- ARFGAP1 (ARF GTPase activating protein 1)
- BAD (BCL2 associated agonist of cell death)
- ANK1 (ankyrin 1)
- CCDC40 (coiled-coil domain 40 molecular ruler complex subunit)
- ADAMTS7 (ADAM metallopeptidase with thrombospondin type 1 motif 7)
- DUSP26 (dual specificity phosphatase 26)
- DTX2 (deltex E3 ubiquitin ligase 2)
- COIL (coilin)
- OXA1L (OXA1L mitochondrial inner membrane insertase)
- SPAG7 (sperm associated antigen 7)
- DPYD (dihydropyrimidine dehydrogenase)
- EIF5B (eukaryotic translation initiation factor 5B)
- DECR2 (2,4-dienoyl-CoA reductase 2)
- MPP3 (MAGUK p55 scaffold protein 3)
- HUWE1 (HECT, UBA and WWE domain containing E3 ubiquitin protein ligase 1)
- ALOX5AP (arachidonate 5-lipoxygenase activating protein)
- PWP1 (PWP1 homolog, endonuclein)
- SGCB (sarcoglycan beta)
- KIAA0509
- IFT81 (intraflagellar transport 81)
- ATP6V0A1 (ATPase H+ transporting V0 subunit a1)
- P2RY13 (purinergic receptor P2Y13)
- STK10 (serine/threonine kinase 10)
- NPM1 (nucleophosmin 1)
- DCPS (decapping enzyme, scavenger)
- DKFZP434A062 (uncharacterized LOC26102)
- CA4 (carbonic anhydrase 4)
- OR10J1 (olfactory receptor family 10 subfamily J member 1)
- CFAP68 (cilia and flagella associated protein 68)
- LMO4 (LIM domain only 4)
- CR2 (complement C3d receptor 2)
- CADM4 (cell adhesion molecule 4)
- ODAD2 (outer dynein arm docking complex subunit 2)
- EPAS1 (endothelial PAS domain protein 1)
- CPNE3 (copine 3)
- DCTN1 (dynactin subunit 1)
- SOS2 (SOS Ras/Rho guanine nucleotide exchange factor 2)
- NPRL3 (NPR3 like, GATOR1 complex subunit)
- PPP2R3C (protein phosphatase 2 regulatory subunit B''gamma)
- ALDH7A1 (aldehyde dehydrogenase 7 family member A1)
- ASB4 (ankyrin repeat and SOCS box containing 4)
- DAXX (death domain associated protein)
- ICAM3 (intercellular adhesion molecule 3)
- CA3 (carbonic anhydrase 3)
- SKP1 (S-phase kinase associated protein 1)
- SCCPDH (saccharopine dehydrogenase (putative))
- EIF1AX (eukaryotic translation initiation factor 1A X-linked)
- APOE (apolipoprotein E)
- MOG (myelin oligodendrocyte glycoprotein)
- ITPR1 (inositol 1,4,5-trisphosphate receptor type 1)
- HDAC6 (histone deacetylase 6)
